Gene list: BRD-K77624847
Species: Homo sapiens
Database: Harmonizome dataset LINCS L1000 CMAP Chemical Perturbation Consensus Signatures
Set type: small molecule perturbation
Association: gene-small molecule associations by differential expression of gene following small molecule perturbation
Measurement: gene expression by L1000 assay

Increased expression (247):
PEPD, CLASRP, NEAT1, ENG, FOXI1, CYP1A2, ARSJ, MAPK8IP3, TM4SF4, ADAM15, ZFP36, RGS17, CAV2, LPAR2, DLST, TAF1, N4BP2L1, TFF2, TRAF4, LRP12, GCKR, CDC50A, CDH11, RALGDS, ITGA10,
MAGOH, PTK2B, HAPLN1, ZNF778, UBQLN4, TSPAN5, RHBG, XRCC2, BET1L, CACNG5, UBXN7, CABIN1, COL11A2, GSR, LRRC37A3, GSTZ1, PON3, ARHGEF38, BCL6, GMIP, PTGS2, MATR3, SERPINE1, BAALC, ADSS2,
LGI2, CORO2A, ESF1, SPP2, DIS3, DENND6B, EMILIN1, STEAP3, SS18, FOXA2, SLCO1B3, GADD45A, NRXN3, FCN3, ZNF654, GNA14, AKAP1, ZNF281, CCDC68, GNG13, FUBP1, CHRM4, CLEC4M, AKAP6, GTF2H3,
CHAT, ABCC3, NCOA3, C8B, PDPR, ZIM2, ZNF701, GCGR, CBL, KCNE2, NAA15, GRB14, FRMD8, OGDH, PPFIA4, GABBR2, CLDN18, POTEKP, ETV1, PROX1, SMC3, CALCRL, SMG1, SNRPD1, CHRM5,
NTNG1, SELENOF, CAPN15, DPY19L1, KCNC1, ANKRD12, CDON, TACR1, GBE1, ALPK1, SLC10A1, RAB14, TRIM31, OR2C1, CACNB4, PKD1, DRC4, BMX, PON1, HYAL1, PTPN14, CAPZA2, GRIN2A, ADORA2B, TNFSF8,
NTRK2, SEC24D, CDH17, A4GNT, DDX51, PAPPA, MMP19, CCDC177, TBCA, BMP10, LRP5, PIK3CA, TMEM120B, ZNF611, TNFAIP1, OR10J1, HPR, CETP, CETN3, IFNA21, PODNL1, UBA2, HERC2P3, POLR2J4, SRP9,
TNK2, ST3GAL6, ALAS1, TIMM17A, ZNF12, AKR1C4, C8A, C7, RDH16, RPS16, MATN1, RPS6KA6, TFR2, HABP2, ATP6V0A4, ANG, TSPO2, RIOX2, GABRD, FPGS, TXNRD1, PRR11, F5, SLC6A20, BAIAP2L2,
CLDN14, RORC, TMEM63A, F12, MYC, PILRB, ASPH, PROZ, EPHB4, IL1RAPL2, ETV5, SERINC1, AP5M1, UBE2I, PAX7, SEC23IP, HSPA9, DIP2A, CYP4F2, ZNF573, DUSP2, GRK2, SRP72, DUSP6, SCRG1,
KTN1, ROCK1, ACAN, KIRREL1, EFCC1, CALB1, MBD4, CHD4, CD82, PCDHGA10, EPS8L3, TDO2, TFCP2L1, KAT6A, AZF1, ILKAP, BAZ1A, ARTN, CACNB1, SLC27A5, LSM14B, HIPK2, SCAMP1, BAAT, FCN2,
CHD2, ZNF721, SBNO2, ISG20L2, LTB4R, CA9, GPHN, TM2D1, IGFBP1, HAUS2, LSG1, IGFBP3, MFSD11, GCNT4, LRRC41, CBX4, ZNF146, CYP2D7, COLEC11, ST3GAL1, TNFSF15, SUN1

Decreased expression (208):
ARHGAP1, PAAF1, JADE3, BABAM2, PSMB9, LETM1, ASMT, CNPPD1, DHX57, RBM6, TAX1BP3, PARN, PSMC3IP, MYCL, TECPR2, WFS1, CCDC92, MAN2B2, METTL2B, SLC48A1, NPHS1, EGOT, EPM2A, NXPE3, GPR32,
SCUBE2, ACOX3, OGFOD2, CTNNBL1, P2RY14, H2AJ, CRNN, KCNC2, COX15, CD160, ARMH3, GZMH, ZNF304, ABCC4, ASAH1, ZBTB10, CDC16, GLT8D1, SLC25A23, GZMB, FAM174B, TMEM127, NUDT4, PSME1, HDAC4,
SETD3, CSTPP1, PAIP2B, COMMD9, PLEKHA5, CNP, SOHLH2, LYPD3, CELA2A, LMAN2L, POLA1, PSD, CENPO, CD74, PLBD1, UPK3A, RPP30, BMP2K, SMARCAL1, SLC7A10, CDH6, PSME3IP1, IL18R1, CPLX2, VWA5A,
POP5, CCN3, PARG, PITPNC1, SULT2B1, TTC27, TRMT1L, SLC2A8, TLR3, KCNMB4, TUSC2, SLC24A3, ARHGAP15, TEX11, SATB2, LTA4H, PIP4K2A, ZFP64, EML1, MTCH1, PPM1H, VCX2, ALPK3, ZNF552, UBAP2,
APOL2, PMEL, UGT2A3, GLRX5, VPS33A, RRAS, COPZ1, TRAFD1, CTRC, TBL1X, UPK1A, R3HDM1, PUDP, ARFGAP2, CCP110, MARCHF2, KLK3, CAPN3, SPAG11B, RAI2, SERPINB6, PPP1R7, NEU2, CTPS2, PLEK,
ZSCAN16, PSMB10, MYF6, SLC44A4, ATOX1, AOC4P, KIF5C, KLK12, HLA-A, AURKAIP1, PDX1, CHMP4A, LYPD1, WBP1L, SAXO6, GOLPH3L, NIBAN1, TMEM140, KCNAB1, OMD, CLCN1, NDUFA3, NAT8B, NEK4, XRCC1,
R3HCC1, FASLG, SEMA3F, KRT4, F11R, QKI, DROSHA, UBXN1, EPHX3, DET1, TRAPPC12, ADRA2A, ZBED1, PHF21A, PNLIPRP2, ADD1, NUDCD3, ZNF142, PRKCZ, TTC13, NT5DC2, PARP16, ALDH1A2, LRRC15, ALMS1,
RUNDC3B, GPATCH2, PRDX2, FBXO22, FAM111A, PRDX6, PRELP, HSPA1L, DGCR5, PDS5B, ZFX, QPCT, TBC1D5, RUVBL2, QTMAN, COQ7, B3GNT4, XYLT2, COCH, ACP3, MAP2K5, CASP9, UBE2L6, ZBTB39, GPR4,
UNC119B, GPR65, PRSS23, ZEB2, CARS2, CTRL, CD86, MYH6
